Organism: Homo sapiens
Source: Enrichr library RNAseq Automatic GEO Signatures Human
Set type: genes differentially expressed between conditions of a GEO RNA-seq study

Up-regulated or higher (250):
ACER3, ACOT7, ACOT9, ACSL4, ACTB, ADAM8, ADAMTS4, ADGRA3, ADIRF, ADRB2, ALAS1, ALDH1A3, AMIGO2, AMPD3, ANXA1, ANXA3, APOBEC3A, ARG2, ARRDC1, ARTN, ATP13A3, ATP1B1, CA8, CALB1, CARD10,
CCDC50, CCL20, CCL22, CCND2, CD99L2, CDC20, CDC25A, CDC42EP1, CDC42EP3, CDC50B, CDK6, CEACAM1, CEACAM5, CEACAM6, CERS2, CHPF, CHRNB1, CHST2, CIAO2B, CLDN12, CLDN17, CLDN7, COTL1, CPD, CRCT1,
CREB3L2, CSTB, CTC-360G5.8, CTPS1, CXCL1, CXCR1, CYB5R2, CYP27B1, DCTPP1, DEFB103B, DEFB4A, DEFB4B, DHRS9, DNAJC10, DOCK5, DRAP1, DSCAM, EBNA1BP2, EDN1, EFHD2, ELF3, ELOVL5, EPB41L1, EPN3, EPS8,
ETV5, FAT1, FCHSD1, FEN1, FEZ1, FGFBP1, FGFR4, FJX1, FKBP14, FNDC3B, FOXQ1, GABRP, GALNT3, GLS, GLUL, GOLIM4, GOT2, GPIHBP1, HBEGF, HHLA1, HMG20B, HMOX2, HSP90B1, HYOU1, IL1A,
IL1B, IL20, IL36A, IL36G, IRAK3, IRX4, ISOC2, ITGA6, ITGB1, ITGB1P1, KCNN4, KREMEN2, KRT16P6, KRT18, KRT75, LAMC2, LARGE2, LDHB, LDLR, LIPG, LMNB2, LMO4, LPIN1, LRP8, LRRC55,
LRRC59, LRRC8D, LRRK1, LYAR, MFSD12, MFSD2A, MIA, MLEC, MPV17L2, MRPS24, MT2A, MYO16, MYO1B, NANS, NAP1L1, NCF2, NFIB, NFKBIZ, NKX1-2, NOMO1, NSD2, NUP93, NXN, OSBPL10, OSTM1,
OVOS2P, OXSR1, PARK7, PC, PDE4B, PDIA4, PFDN2, PFKM, PHLDA1, PHLDA2, PKP2, PLA2G4A, PLAT, POMGNT1, POU2F2, PRDX4, PRICKLE4, PRMT1, PRR9, PRSS22, PTK2B, PTPRE, RAC2, RAP1GAP, RASD1,
RASGEF1B, RBBP8, RCAN1, RDH10, RELL2, RELT, RGS5, RHCG, RHOJ, RND1, RPL39L, RRAS2, RSAD1, S100A12, S100A13, S100A2, S100A6, SAA2-SAA4, SAT1, SCGB3A2, SCNN1D, SERINC2, SERPINB1, SERPINB2, SERPINB3,
SERPINB4, SERPINB9, SH2D2A, SH3TC2, SHC1, SINHCAF, SLC20A1, SLC20A2, SLC26A4, SLC44A3-AS1, SLC75A1, SLC7A1, SLC7A5, SLFN5, SLPI, SMS, SOCS1, SOD2, SOST, SPANXN5, SPINK6, SPRR2A, SPRR2C, SPRR2F, SQOR,
ST6GAL1, TBC1D9, TENM2, TGFA, TIMM50, TM4SF1, TMEM171, TMSB10, TNFRSF10A, TNFRSF10D, TOMM34, TRAF4, TUBA1B, TUBB6, TXN, UBE2S, UPP1, VGLL1, VNN3P, VRK1, VSIR, YARS2, ZBED2, ZC3H12A, ZNF219

Down-regulated or lower (250):
AADACL2, ABHD12, AC007325.2, AC025335.1, ACAD9, ACER1, ACKR2, ADCY7, ADGRF2P, ADGRF4, ALOX12, ALOXE3, ANO9, ANXA9, AQP9, ARHGAP40, ARL4A, ARL5A, ARSF, ASAP3, ASGR2, ASPRV1, ATP10B, ATP13A4, ATP7A,
AZGP1, AZGP1P1, BCL6, BICD2, BLMH, BNIPL, BPIFC, C3orf52, CAMK1D, CARD14, CASP14, CBARP, CCDC120, CCSAP, CD164L2, CDKN2B, CEACAM19, CENPT, CES4A, CGN, CHMP4C, CLIC3, CMTM6, CPM, CRNN,
CSNK2A2, CST6, CTD-2021K4.1, CTNNBIP1, CXADR, CXCR2, CYB561D1, CYP4F2, DEGS1, DEGS2, DGAT2, DLX3, DLX5, DMKN, DNAJB2, DSC1, DSG1, DUOX1, DUOXA1, EFNA3, EGLN3, EGR3, ELMOD1, ELOVL7, ENDOD1,
EPHA4, EPHB6, EPPK1, ERBB2, ESPN, ETV7, FADS6, FAM110A, FAM153B, FAM25BP, FCHO1, FETUB, FLG, FLG2, FOXN3, FRMD4B, FRMPD1, FYCO1, GALK1, GAN, GATA3, GATB, GDE1, GGCT, GLCCI1,
GPR157, GPRIN2, GPT, GPT2, GRAMD1C, GRHL1, HAL, HCAR2, HDHD3, HOMER2, HPGD, HS3ST6, HSDL2, IDE, IL22RA1, IL34, KCNK7, KIAA0513, KLF8, KLK7, KPRP, KRT1, KRT10, LCE1A, LCE1B,
LCE1D, LCE1E, LCE1F, LCE2B, LCE2D, LGALSL, LIPN, LORICRIN, LPIN3, LRG1, LRSAM1, LYNX1, LYPD2, LYPD5, MAF, MAPKAPK3, MARCHF3, MEGF9, MID2, MIGA2, MINDY1, MUC15, MXRA5, MYB, MYCL,
MYRFL, NCCRP1, NECTIN4, NFE2, NFE2L3, NIPAL2, NOL3, NRTN, OSBPL6, OTUB2, OVCH2, PADI1, PAQR7, PCSK6, PDLIM2, PGAP2, PGLYRP2, PGM2, PHAF1, PHETA1, PLAGL1, PLB1, PLEKHN1, PNPLA1, PODNL1,
POF1B, PRAG1, PRODH, PROM2, PROS1, PSAPL1, PTGS1, PTPN3, PXMP4, RAB27B, RASA4CP, RASAL1, RASSF5, RELCH, RHOV, ROBO1, RORA, RORC, RP11-118B18.3, RP11-20I23.3, RP11-295K3.1, RPS6KB2, RUNDC3A, SCEL, SCPEP1,
SDR16C5, SEMA4A, SEMA4D, SEMA4G, SEPTIN5, SEPTIN8, SERPINA12, SERPINB12, SH3GLB2, SH3RF2, SLC15A1, SLC37A2, SLC39A2, SLC45A4, SLC52A3, SLURP1, SMIM5, SMPDL3A, SNX21, SPTBN2, SPTLC3, SRPK1, STX12, SYTL1, TBC1D10A,
TCHHL1, TCN1, TENM4, TEX264, TGM5, THEM5, TIPE3, TLCD2, TM7SF2, TMEM184A, TMEM254, TMEM45A, TMEM86A, TMPRSS13, TMPRSS4, TOM1L2, TRIM62, TTC22, TTC39B, TUFT1, TYRO3, VSIG10L, XKRX, ZBTB7C, ZNF662

Set: Dissociating Inflammation Case Interleukin-17A GSE122305 5
Study: GSE122305
